K562 CIMETIDINE 1ΜM 24H
Homo sapiens, Enrichr library Sciplex Drug Perturbation Signatures 2025

Set type: genes differentially expressed after treatment with a drug or compound
Resource: https://jaspar.elixir.no/

Up-regulated or higher (499):
RAP1GDS1 AK1 HBA2 MSI2 NFE2L2 HSP90AB1 SEC31A FLOT1 STAT5B RPL8 CD47 TYMS CFLAR TANGO2 NSRP1 TFPI TAF15 UBE4B DYRK1A EGLN1 CLASP2 HMGB1 GABRG3 SFMBT2 MAP2K1
TRPM7 MFSD12 TTC7B NCOA1 GABRE ZFPM2 SEC63 PARP4 RNF149 ZCCHC4 NCOR1 CDK6 RAB22A ANTXR2 OLA1 USP3 SIPA1L1 ADGRV1 FBH1 WT1 CD46 VPS13A ENSA PKN1 KPNA3
ACSL3 KLHL24 MAP3K5 CAPZA1 RBFOX2 PROC LATS1 WDR43 TBC1D32 ACTN4 CEP350 LYPLA1 TNFRSF1B RBM33 ALG3 TGFBR1 DMD GNAS ABCC4 TXNRD1 THSD4 TUFM ATP7A MMAB CCDC66
SMYD3 DNAJC8 SUPT16H RPS17 FAM117A KHDC4 OAZ1 UBE2E1 RPS18 PTBP1 SF3B3 SENP1 ESYT2 AGAP3 LRP6 SLC39A11 XXYLT1 RPLP1 QPRT PRPF8 BTN3A3 TIMM23B RPL7L1 SEC22C VWA8
THOC2 ERV3-1 YTHDF2 TRAK1 SLMAP SERP1 NUDT3 NFIB RAPGEF1 GOT2 DHX15 XPO1 MRPS10 ABCC5 ECPAS CHD1 ARIH1 UBE2G1 ATG7 DNM2 GATAD1 SPAST ARFGEF1 PSMD5 DDX50
CSDE1 RSRP1 LRIF1 PDPK1 TFF1 FNBP4 PIGT ABCF1 RNF24 ZC3HAV1 PPM1H RRP7A TMEM168 MTHFD1L BCAS3 KIAA1958 TMBIM6 STXBP5 FLVCR1 CMBL CIZ1 ATP2B4 CNKSR3 KLF6 PRR11
MLLT10 ADNP YWHAB NBEAL1 GMCL1 PKP4 VPS72 UBE2R2 ZMYM2 KPNA2 CTTN PABPC1 NUBPL MKRN1 RPL23 EEFSEC BDP1 STARD7 SMARCA4 MINDY2 DHCR24 RPS3 MKI67 TCF20 BAZ2A
RRBP1 FTL ERI1 ZNF655 SEPHS1 TMCC1 TPD52L1 ZNF197 ELAVL1 CD151 NCOA2 PPIG PICALM SLC19A2 FTH1 MAP4K3 FNDC3B OGT SETX CAPRIN1 PIAS1 TRAP1 STARD9 NOL10 IGF1R
TLE5 USP14 VARS1 SERBP1 ANK3 EXOC6 RPLP0 YY1 COMT MED13L GBE1 ADAR DIAPH1 LSM2 MYH10 ANAPC5 EZR PRKCQ PPP2R5E TEX15 CIAO2A CYB5R1 AQR RESF1 PDS5A
CASK SLC8B1 PFKFB3 TBCA SECISBP2L MACC1 CCND1 RAB2A RPS2 USP25 HGS RPS6KC1 EMC7 LIMA1 PRELID2 IFT88 EIF3H CAPZB XPO6 SCAF11 PTGES2 RPL37A ZBTB38 RPRD1A TOMM40
LMBRD1 IQGAP2 U2SURP ZNF431 RREB1 KIF13B UFD1 PMEPA1 ELAPOR2 KRT18 LPGAT1 KHSRP TTC3 PCNT BMS1 MED27 TTC28 UBE2D3 ADIPOR2 NSD2 CFAP299 TAF2 FNDC3A JARID2 SLC25A33
SET ABCC1 RPS28 MTR LIMD1 AKAP8 FADS2 COP1 ESR1 IPPK USP48 MDK INTS10 TTC19 AIG1 AGFG1 RPL32 MED13 EML2 CD81 TRIM37 PPIB CNOT6L KAZN ANK1
ATP6V1A ATP11C BLMH NUCKS1 NGLY1 CSNK1A1 LSM12 ZNF846 ELOVL6 ZYG11A GDNF NKTR PTPN7 MUSK HERC4 QKI NMU SEMA3C APPBP2 IFNAR1 SCN9A SQSTM1 MORF4L1 RNF217 SERTAD2
SMG7 CLN6 SAPCD2 CTCF SORT1 SQLE SMG1 VMP1 VTI1A PHACTR4 UGGT1 MOB1A KRT19 NONO YIF1B NHP2 RPL4 SLC25A25 POTEF MTDH IBTK AFG2A PPM1E EP400 AP2A2
PPM1G INTS7 PPP2R2A PDIA6 TOM1L2 POLR3A ELP2 RPS11 GAB2 PARP1 SIRAL2 RPS12 NUP153 SREBF2 TMEM131L PLIN3 ALKBH5 IQSEC1 CXXC5 AP1G1 NUP214 GALNT11 SCMH1 STX18 CCAR1
KEL BPTF TBC1D9B KIF13A MSN RAB14 TRAPPC3 PSMD1 ELOF1 HIC2 LRP8 DEK USP34 ATP1B3 TPR KARS1 TSEN2 FCGR2A UGGT2 STRBP ZNF346 PLCB1 ATF6 DHX30 VRK2
RPLP2 PIP5K1B TAF11 GEN1 CMIP WDR26 PRP4K TRNT1 RPL30 ZNF451 TP53BP1 RAB6A SMC4 GAD1 TMLHE UBAC1 PROS1 ACACA NOP56 NEK1 TFAM PUS7 H3-3B KDELR1 PRRC2B
ERBB4 TMEM135 KDELR2 UBA52 NALF1 NAV1 MTPN AMFR SRRM2 GTF2I SULF2 RPS21 GPBP1 NFIA ATP5F1C LNPK ATP1A4 PNPT1 PDLIM7 DENND1B CLSTN1 KMT2C KDM4C UQCRC2 SLC25A21
DHX32 TERF2 MIA3 RFX7 UBFD1 PIBF1 RBM14-RBM4 EIF2S2 ARID1B DSCAM GSE1 SNRNP200 ANKRD28 C2CD2 WASF2 EXOC1 LOC112694756 MCM3AP KMT2A BRWD1 PDE3B SUPT3H PHF14 TASP1 EIF4G2
CWC22 MYO16 NAA15 PTP4A2 ASTN2 DOT1L TAPT1 PTDSS1 RNASEH2B RPL5 UPF2 DPP8 RBBP6 VPS41 CEP83 PTK2B NCOA3 LIMS1 TLN1 NR3C1 FAM193A PARN MRPS18B TRAPPC9

Down-regulated or lower (500):
AAK1, ABHD5, ABL1, ACAP2, ACBD6, ACO2, ACOD1, ACTL6A, ADCY7, AFDN, AFF1, AGO3, ANKFY1, ANKRD13C, ANKRD27, ANO10, ANO6, ANP32B, ANXA1, AOPEP, AP3B1, APTX, ARHGAP11A, ARHGAP18, ARID2,
ARID4B, ARL15, ARL8B, ATAD2B, ATAD5, ATP2A2, ATP6V0A2, ATP6V1D, ATRX, ATXN2, ATXN7L1, B3GALNT2, BAZ1A, BCAT1, BCR, BICD1, BICRAL, BIRC6, BMP2K, BMPR2, BRAF, BRCC3, BRD4, BRF1, C2CD5,
CALN1, CALU, CAMK2G, CARS1, CBFA2T2, CBX5, CCDC174, CCDC57, CCND3, CCNG1, CD2AP, CDC123, CDC27, CDC37, CDC42BPA, CDC45, CDCA8, CDIN1, CDK12, CDKAL1, CENPF, CENPK, CENPP, CEP135, CEP152,
CEP192, CEP85L, CERS6, CFAP161, CFAP251, CFAP44, CHST11, CLASP1, CLTCL1, CNOT1, CNOT10, CNOT2, CNTN5, CNTNAP2, COA1, COASY, COMMD10, COPA, COPB1, CORO1C, COX5B, COX8A, CPEB4, CPED1, CREBBP,
CRKL, CRPPA, CSNK2A2, CSPP1, CSTPP1, CUL4A, CUX1, CYFIP1, DARS1, DBF4, DCAF10, DEAF1, DENND4A, DGCR2, DIAPH3, DIDO1, DLGAP3, DMXL1, DMXL2, DNAJC3, DNAJC5, DNAJC9, DOCK11, DST, DTNBP1,
EEA1, EIF2AK1, EIF4B, EIF4G1, EIF5B, ELF2, ENOSF1, EPRS1, ERP44, EXOC4, FAM171A1, FAM193B, FAM222B, FANCI, FAR1, FARS2, FASTKD1, FBXL13, FBXL17, FBXL20, FBXW11, FBXW7, FHIT, FKBP8, FOXJ3,
FUS, G3BP1, GABPB1, GAK, GALNT5, GAPVD1, GART, GATA1, GATAD2A, GFPT1, GGA2, GIPR, GLG1, GLYR1, GNAQ, GOLGA2, GOLGA8A, GOLIM4, GOLM2, GOLPH3, GPC5, GPHN, GRB10, GRIN2D, GSR,
GSTP1, GTF2H1, GULP1, H2AC6, H2BC11, H2BC8, HACE1, HADHA, HBG1, HCFC1, HLA-E, HMMR, HNRNPC, HNRNPF, HPCAL1, HS2ST1, HSPA5, HSPG2, IARS1, IFT25, IGF2BP2, IGF2BP3, IKBIP, IMMP1L, IMMP2L,
IMMT, INIP, INVS, IPO7, IPO9, ITFG1, IWS1, JAK2, JPT1, KANSL1, KATNBL1, KCMF1, KCTD20, KDM2A, KHDRBS1, KIDINS220, KIF14, KIF18B, KIF20B, KIF4A, KLHDC10, KLHL22, KMT5A, KNTC1, KPNB1,
KYAT1, LBR, LCLAT1, LCOR, LIAS, LMAN1, LRP12, MACF1, MACROD1, MAN1A1, MAN1A2, MAP2K2, MAP3K4, MAPK1, MAPK6, MAPK8, MAPKAP1, MBD5, MBNL2, MBOAT2, MCM4, MCPH1, MCU, MECP2, METTL16,
METTL8, MFSD6, MGAT5, MKLN1, MMS22L, MOB1B, MPHOSPH8, MRPS21, MRPS27, MRRF, MTCL1, MTOR, MVD, MYO1D, N4BP2L2, NAA25, NCAPG2, NCKAP1, NCOA4, NDFIP1, NES, NFAT5, NIBAN1, NIPSNAP2, NPRL3,
NR2C2, NSD1, NSMCE2, NUDCD1, NUMB, NUP107, NUP205, NUP98, OGDH, OIP5, OR8A1, OSBPL3, OSBPL8, P4HA1, P4HB, PAICS, PAIP2, PAN3, PBRM1, PCDH9, PCED1B, PCMTD1, PDE4D, PFKFB4, PHF12,
PHKB, PI4KA, PLCL1, PLD3, POFUT1, POGZ, POLR1B, POM121C, PPFIA1, PPIL2, PPP1R12A, PPP2R2D, PPP3CB, PPP6R3, PREPL, PRIM1, PRIM2, PRKAA1, PRKCSH, PRKDC, PSMD2, PTK2, PUM1, PUM2, R3HDM2,
RAB1A, RAB28, RAB40C, RAB5A, RABEP2, RAD18, RANBP10, RANBP9, RB1CC1, RBBP4, RBM3, RBX1, RC3H1, RCOR3, RELN, RERE, RETREG3, REV3L, RFC2, RFWD3, RFX2, RHBDD1, RHOBTB3, RHOC, RHOH,
RHOT1, RICTOR, RIPOR3, RNF138, RNF213, RNFT2, RPAP2, RPL19, RPL22, RPS5, RSL24D1, RTN4, RUFY1, RYBP, S100PBP, SARS2, SATB2, SBNO2, SCAND3, SCARB1, SDCCAG8, SDHA, SEC11A, SELENOI, SENP5,
SEPTIN9, SETD2, SFTPA2, SIK3, SIL1, SLC25A2, SLC37A3, SLC38A1, SLC3A2, SLC44A5, SLC7A1, SLC7A11, SLC7A5, SLC9A1, SLCO2B1, SMAD3, SMARCA2, SMC6, SMCHD1, SMIM44, SNRNP40, SPAG9, SPPL3, SPTLC2, SRPK2,
SRSF4, SSH2, SSX1, ST3GAL2, STIL, STON2, STRN3, STT3A, STX5, STXBP4, SUCO, SUGP2, SUN1, SUSD1, TAC4, TAF1, TAF12, TAF4B, TBC1D15, TBC1D5, TBCD, TBL1X, TCF12, TCF3, TENM1,
TENT2, TEX10, TFCP2, TFDP2, TFR2, TFRC, THRAP3, TIAM2, TM7SF3, TMED3, TMEM165, TMEM43, TMSB10, TNNT1, TNPO2, TNPO3, TNRC18, TNRC6A, TNRC6B, TOP2A, TOP3B, TPCN1, TPGS2, TPST2, TRIM33,
TRIM44, TSC22D4, TTLL10, TUBB, UBAP2L, UBB, UBE2E3, UBE2G2, UBE2L3, UBE2V2, UBE3D, UBP1, UBR3, UNC5B, UPF3A, USP15, USP32, USP4, USP6NL, USP9X, VCL, VCP, VDAC1, VPS13D, VRK1,
WAC, WAPL, WDFY2, WDR27, WNK1, WRN, WTAP, XRCC5, YARS1, YES1, YWHAQ, ZBTB20, ZBTB35, ZC3H7B, ZCCHC7, ZFAND3, ZFYVE9, ZMYND8, ZNF121, ZNF280B, ZNF318, ZNF638, ZNRF3, ZSWIM6, ZYG11B
